# flutamide-3803

Organism: Homo sapiens
Source: Harmonizome dataset CMAP Signatures of Differentially Expressed Genes for Small Molecules
Set type: small molecule perturbation
Association: gene-small molecule associations by differential expression of gene following small molecule perturbation
Measurement: gene expression by microarray

Increased expression (97):
TYR, SSX3, SEC14L4, CEP43, SMG7, GLI1, GFRA1, MED25, CRB1, MPZ, EML2, DDX3Y, EFR3B, RAB30, RDH5, LCOR, SIRPB1, IL1RN, SEMA4F, APC, GRM7, KLK10, SYNE3, PLXNC1, CGA,
SLC4A1, SRSF7, KRT38, HFE, FAM76A, CAMP, H1-3, MAPK11, VASH1, TNKS, OAS1, PTGER4, PDLIM5, CR1, MME, WT1-AS, NR5A2, LY6G6C, CHAT, CHRNA2, NCF4, FBXW4P1, DLG4, POM121L2, TACSTD2,
PDE2A, DNAAF1, ZNF345, GCNT3, DOK4, TRD, ARHGEF10, SOX2, RAVER2, N4BP2L1, SERPINA10, MVB12B, WIPF1, CYTH4, MAP3K10, HUWE1, TGM4, ATF5, GPR27, RNASE4, LTBP4, DOK2, FABP3, DOK1, ITGB7,
IMPG2, CNN1, MMP17, RNASE3, PCDHB1, STAT5B, POLL, RORA, MUC8, BTBD18, TUBB7P, ATP10A, PPP2CB, MC2R, MYO15A, CABP1, SERPINB3, DRICH1, MIP, GLRA1, KCNJ4, SH3BP2

Decreased expression (98):
- TUBA4B (tubulin alpha 4b)
- FLCN (folliculin)
- PADI1 (peptidyl arginine deiminase 1)
- KCNMB3 (potassium calcium-activated channel subfamily M regulatory beta subunit 3)
- SUGCT (succinyl-CoA:glutarate-CoA transferase)
- CRYBG1 (crystallin beta-gamma domain containing 1)
- SCAMP5 (secretory carrier membrane protein 5)
- CHRM3 (cholinergic receptor muscarinic 3)
- VEZT (vezatin, adherens junctions transmembrane protein)
- MUC3A (mucin 3A, cell surface associated)
- ZCWPW1 (zinc finger CW-type and PWWP domain containing 1)
- CYTH3 (cytohesin 3)
- KIAA0319L (KIAA0319 like)
- RUNX1-IT1 (RUNX1 intronic transcript 1)
- ZNF222 (zinc finger protein 222)
- PPP3R1 (protein phosphatase 3 regulatory subunit B, alpha)
- MCOLN3 (mucolipin TRP cation channel 3)
- ESRRG (estrogen related receptor gamma)
- SEMA4D (semaphorin 4D)
- C1orf159 (chromosome 1 open reading frame 159)
- PIP (prolactin induced protein)
- LYRM9 (LYR motif containing 9)
- AKAP5 (A-kinase anchoring protein 5)
- ANXA10 (annexin A10)
- CES3 (carboxylesterase 3)
- ZBTB22 (zinc finger and BTB domain containing 22)
- ITK (IL2 inducible T cell kinase)
- GNA14 (G protein subunit alpha 14)
- LIG3 (DNA ligase 3)
- OLFML2A (olfactomedin like 2A)
- RPP25 (ribonuclease P/MRP subunit p25)
- LMAN1 (lectin, mannose binding 1)
- CNNM4 (cyclin and CBS domain divalent metal cation transport mediator 4)
- MMP10 (matrix metallopeptidase 10)
- GAS2 (growth arrest specific 2)
- SENP7 (SUMO specific peptidase 7)
- ACADS (acyl-CoA dehydrogenase short chain)
- LIFR (LIF receptor subunit alpha)
- C14orf93 (chromosome 14 open reading frame 93)
- CORO2A (coronin 2A)
- RPGRIP1L (RPGRIP1 like)
- ZNF516 (zinc finger protein 516)
- UNC93B1 (unc-93B1 regulator of TLR signaling)
- ZNF137P (zinc finger protein 137, pseudogene)
- DNAJA4 (DnaJ heat shock protein family (Hsp40) member A4)
- EML4 (EMAP like 4)
- EDIL3 (EGF like and discoidin domains 3)
- ODF2 (outer dense fiber of sperm tails 2)
- ZBTB33 (zinc finger and BTB domain containing 33)
- LRRC23 (leucine rich repeat containing 23)
- OR7E47P (olfactory receptor family 7 subfamily E member 47 pseudogene)
- PWAR5 (Prader Willi/Angelman region RNA 5)
- ADAMTS5 (ADAM metallopeptidase with thrombospondin type 1 motif 5)
- SLC9A7 (solute carrier family 9 member A7)
- TPCN1 (two pore segment channel 1)
- SULT2B1 (sulfotransferase family 2B member 1)
- GUSBP3 (GUSB pseudogene 3)
- PDK4 (pyruvate dehydrogenase kinase 4)
- TM6SF1 (transmembrane 6 superfamily member 1)
- C3 (complement C3)
- NAB2 (NGFI-A binding protein 2)
- TBL1XR1 (TBL1X/Y related 1)
- STRN (striatin)
- LY96 (lymphocyte antigen 96)
- SAYSD1 (SAYSVFN motif domain containing 1)
- ELP6 (elongator acetyltransferase complex subunit 6)
- MATN3 (matrilin 3)
- IL33 (interleukin 33)
- CEP295 (centrosomal protein 295)
- ERMP1 (endoplasmic reticulum metallopeptidase 1)
- ZNF350 (zinc finger protein 350)
- BMP15 (bone morphogenetic protein 15)
- SLC68A1 (solute carrier family 68 member 1)
- TH (tyrosine hydroxylase)
- GNG3 (G protein subunit gamma 3)
- RIBC2 (RIB43A domain with coiled-coils 2)
- EXD3 (exonuclease 3'-5' domain containing 3)
- LIPG (lipase G, endothelial type)
- PACC1 (proton activated chloride channel 1)
- FBXL7 (F-box and leucine rich repeat protein 7)
- NCALD (neurocalcin delta)
- CLCN6 (Cl-/H+ antiporter 6)
- DHRS9 (dehydrogenase/reductase 9)
- KRT8P12 (keratin 8 pseudogene 12)
- HOXC8 (homeobox C8)
- RNF39 (ring finger protein 39)
- TRAC (T cell receptor alpha constant)
- DNAJC28 (DnaJ heat shock protein family (Hsp40) member C28)
- ZNF428 (zinc finger protein 428)
- PRKCE (protein kinase C epsilon)
- THNSL1 (threonine synthase like 1)
- MEFV (MEFV innate immunity regulator, pyrin)
- HERC3 (HECT and RLD domain containing E3 ubiquitin protein ligase 3)
- WNT10B (Wnt family member 10B)
- SLC2A9 (solute carrier family 2 member 9)
- ZNF37BP (zinc finger protein 37B, pseudogene)
- NFKBIB (NFKB inhibitor beta)
- IL1RAPL2 (interleukin 1 receptor accessory protein like 2)
